Organism: Homo sapiens
Source: Enrichr library Sciplex Drug Perturbation Signatures 2025
Set type: genes differentially expressed after treatment with a drug or compound
Resource: https://jaspar.elixir.no/

Up-regulated or higher (500):
ATP6V1H, ABCC4, RNF157, OSBPL8, IL23R, ARID1A, SEC31A, TRAK1, RNF138, TMEM64, DGKI, MED23, ATG5, SUPT3H, USP3, KIF3B, ATP11B, IGF2BP3, ZNF654, ACTR3C, BCR, TRIM28, EXO1, WASL, TYW1B,
USP6NL, ARID1B, BCL2L13, FAM193A, WDR59, SASS6, ACSS2, GPAT3, ATP6V0A1, SEPTIN6, CCM2, CNTNAP2, ODR4, ALKBH5, DARS1, KIF5B, ST6GAL1, NCOA1, E2F3, PRKRIP1, SARS2, EP300, SF3A2, CLTCL1, RBL1,
PPP3CC, TMEM165, ZNF106, CRPPA, BRIP1, ATP9B, PLSCR1, MGAT5, ARHGAP26, EYA3, ZMYND8, CNOT6, PSMA5, RSF1, GLE1, SEMA4B, FLNC, KDM2A, CHD4, CLASP2, ZMYM2, TNRC18, SCARB1, SLC38A9, ARHGAP35,
ZCCHC7, AK1, HBA2, DYNLRB1, HYCC1, SKAP2, PHF3, GLO1, YTHDC1, FASN, ISG20L2, ANKIB1, RB1, IWS1, TPM4, ENPP3, CHPT1, CARD11, MICU1, MAP2K5, CAMKMT, HERC4, SKI, ASXL2, CNTN5,
ABL1, ZNF124, WNT5B, MFSD12, WDR26, CDC42, HIC2, GRIN2D, MIB1, TET3, NDUFV3, UPF2, ARHGAP11B, H4C8, BLVRB, UTRN, TNFAIP8, RELN, AGO1, TMEM131L, STAT5B, NPLOC4, ARB2A, DDX46, CLSTN1,
UQCC5, PEAK1, GAB3, FBXO28, SPOP, MYO18B, ATP11C, WAPL, PKN1, DHX30, RUNX1, MAP4K3, RYBP, TRA2A, P4HA1, AHCTF1, YWHAE, TCF20, DUSP16, ARHGEF2, RLF, INO80, UCK2, WT1, AGAP1,
STAT3, VGLL4, PICALM, ZNF638, NPL, RNPS1, SRGN, FAM20B, KBTBD2, WBP1L, CDC45, MARCHF8, NFIB, LIN54, POLK, DTL, NDRG3, RAD17, ABHD18, DNAJC8, FOSL1, VPS8, NCOA4, ILKAP, MPP2,
GDI2, FNBP1L, TAC4, UBE2K, TBC1D23, CDC42SE2, GK5, URB1, ARIH2, TGFBR3, SND1, DIDO1, RBM28, WDR44, PDSS1, ULK1, TGFB1, STIM1, EVI5, SSH2, UNC13D, GSE1, TRIP12, PDCD11, PI4KA,
BTBD1, GBE1, EIF3B, LASP1, ABCA8, MYBL2, UBAP1, CR1L, PRKCA, PIAS1, NVL, ERBIN, DNAH14, KDELR2, VKORC1L1, TMEM65, ZBTB7A, FLYWCH1, JUP, RREB1, EIF4B, TRAP1, BAZ1A, TESK2, SOS2,
CYCS, GAN, DNAJC3, IL1R1, KCMF1, CUX1, RTF2, ANK1, VWA8, CNOT4, RNF4, DENND5A, HDAC4, PITRM1, TOGARAM1, KIAA1143, ADAM10, TNPO1, ABCC1, TOB2, CMPK1, CRTC3, RNF111, ICE2, MICAL3,
KLHL22, SEC24D, HERC2, EXOC6, PHACTR2, ST3GAL3, COL26A1, EPB41L2, UBR5, ZNF100, SMCHD1, ABHD5, DIP2B, KANSL1, GRM8, CCNY, SIRAL2, RBM5, SELENOI, PTBP1, SPATS2L, SPPL2A, DOCK9, CCNB1IP1, PMS1,
IPO9, DCXR, SYNGAP1, PTRH2, FAM178B, SLC16A1, NASP, MYO9A, ANKRD17, HBZ, HIRA, EMC3, COX4I1, MAPK8, ZNF33B, PIBF1, ENO1, CHCHD3, SDHB, LPIN2, ATP2A2, SOS1, DGCR8, EGLN3, ATP2B4,
PSPC1, RHBDD1, UHMK1, NSD3, MED13L, LPGAT1, XRCC6, FLNA, TPM3, PKM, KNL1, NUP54, ZEB2, EIF4G3, SHLD1, SPAG9, PUS7L, UBE3C, P4HB, AVL9, PPM1H, CDK8, ANKRD28, DDX56, BAZ1B,
DST, UBE2H, NDE1, EZH1, GCN1, RBMX, FAM222B, RNF149, ITGAE, ZMYM4, DENND4A, RAB8B, GPBP1, SHLD2, BCL11B, ALDH1A2, GPC5, HBG1, CEP83, LUC7L, WDR35, PIK3AP1, USP34, RERE, UBAP2,
PCSK6, HSPA4, GOLGB1, FOXP1, FAM193B, SPTBN1, DIAPH1, CEP95, GNL2, SNX5, ETFA, POLR3G, KIAA0232, STX8, DOCK11, RPL38, HBA1, CD58, IST1, OGDH, ADNP, KLHDC3, RARS2, CPPED1, ZZZ3,
POFUT3, PIK3CB, SLC38A2, BMPR2, CPEB4, BAHD1, CTDSPL2, SENP6, ADIPOR2, PAFAH1B1, MYLIP, KDM3A, APTX, CD47, CELF1, CUL1, HBG2, PCMT1, CYTH3, SLC25A37, LETM1, MARCHF3, STAT2, GTF2IRD1, PDSS2,
ARID4B, PUS7, NEK7, CARNMT1, FUT8, RSRP1, PIK3CA, TSPAN5, ATL2, DNAJB11, DIAPH3, EPB41, FASTKD4, TAX1BP1, RPL23A, YIF1B, LMAN1, EIF2S2, DNAJC6, PLA2G12A, MYO3B, UGP2, WDR76, NUDT5, TMC6,
MACO1, PMEPA1, NUDT4, ZKSCAN1, KAT2B, NBAS, PRR14L, KDM5B, AKR1A1, GATAD2B, LOC112694756, FAM3C, COPB2, CPED1, PPP1R13L, FANCC, KLHDC10, CUL5, UGCG, PSMC3, ARHGAP21, MZF1, ZFPM1, LYN, VPS41,
DRC8, RPS21, TNPO3, FBXO42, WTAP, FAF2, UBE2I, REEP5, ZNF195, LRRFIP1, ATM, MKLN1, DSTYK, PTCD3, AFF1, ZNF451, GIT2, FGF13, PRKCB, MAPK8IP3, NQO2, HMBOX1, KEAP1, ASAP1, TNRC6B,
CEP57, GEMIN5, CHKA, PPFIA1, PDLIM7, LATS1, VCP, CEP104, DCBLD2, BORCS5, ACOT13, VPS45, RPN2, TXNL4A, SMYD3, TM2D1, THRAP3, WWTR1, GAPDH, NFATC2, PTGES3, ELOVL6, PTK2B, DYNC2I1, WDR43

Down-regulated or lower (497):
H4C3, PARVB, LARP1B, ABCA7, CMTM4, RPLP2, GNA11, MCU, UBE2Q2, NUP58, TCP1, NUP210, ATP2B1, KMT2A, LIMS1, NFX1, KIF21A, CBFA2T2, CERS6, ATG10, CENATAC, PNKP, SEC11A, ANTXR2, MAP3K4,
KIF2A, PRKX, RPS15, PIF1, USP7, MKI67, CDC27, RPS6KC1, LBR, CCT3, LMBR1, HDGFL2, ANXA1, MED15, MSN, RPRD1A, ARHGAP18, TEC, OXNAD1, FBXL20, ZFPM2, KRT18, CTBP2, STXBP4, CCDC12,
APOC1, SLC39A11, WDR7, RAD21, SAMD4A, OLA1, RHOA, TIMP1, EXPH5, OSBPL3, LRP12, FBXL19, FAM13B, HSPA5, EFTUD2, KCTD20, IMMP2L, DPEP2, RORA, SUMF1, ADD3, PLD3, DMXL2, TTC17, ATF6,
RHEB, METAP1, DYNC1H1, MFN1, ZNF518A, MYH9, SLAIN2, VPS13B, ANK3, PPP3CA, SRRM2, SNX29, MMAB, ZNF367, MFSD11, RTN4, SLC7A5, KRIT1, PPIB, RSBN1L, MAP3K5, FER, TMEM230, UBQLN1, CENPE,
EIF5B, PSMA1, TNIK, CXXC5, ZFAND3, ARRB1, YIPF6, ILF3, SMIM44, CCDC57, OPA3, GFM1, ETNK1, SNX9, SSR1, CIZ1, SLC25A21, TIAM2, HOMER1, ZNF429, SPATS2, HUWE1, SF3B3, CSPP1, FAM168B,
RCC1, SUPT6H, ZDHHC5, SLF2, EPHB6, CALR, NF1, SIPA1L1, SKIC3, HEATR1, HADHA, GMPS, SATB2, TTC21B, MYO1D, USP9X, CDC14A, EIF4G2, RPL15, NAP1L1, SLC25A3, ZNF83, PARD3, PPA2, RAPGEF1,
MBOAT2, H2BC15, ADAMTS3, TTC3, RPS18, TMEM181, OSBP, YEATS2, XRCC5, CTNNA1, TCF25, NEBL, STMN1, TAF3, CEP85L, RALGAPB, IGSF1, NUMB, COA1, SLC7A11, PLCL1, RAD18, VWDE, RASSF3, NCAM2,
ATG7, SPG11, KIF13A, AGO3, IMMP1L, GFOD2, CAPRIN1, CFAP251, SEC22A, GART, CTDSPL, PPP6R2, S100PBP, TTC28, TRAPPC9, GIPC1, ABHD12, AHCYL2, DCTN2, SCFD1, SLC20A2, CAPZA2, RPL27A, TUBB, HLCS,
SLC38A1, AP3M1, PHGDH, PCNT, RRP12, USP15, PTGES2, WSB1, STXBP5, BSG, SLC3A2, LRRC8B, LIMA1, PHACTR4, TMEM59, TBC1D20, FAF1, ELL, GCLM, ANO10, RPL8, CLIC1, JMJD1C, DEAF1, TUSC3,
NFE2, TUFM, GAB2, PPP1R9B, BRWD1, PHF21A, NCALD, GFPT1, NIBAN1, NEDD4L, REPS1, USP24, ACBD6, RC3H2, ADAMTS14, LTBP4, ZNF207, HCFC1, RABGAP1L, MAGT1, AGPAT4, GPATCH2L, RAB27A, FLNB, PDS5A,
DBT, TXNDC11, DENND1A, MYO9B, YARS1, SYNGR2, SIRT1, WWOX, RPL18, DGLUCY, SAMSN1, ITSN2, HMG20A, TM7SF3, RTN3, EIF3I, POLA1, UBR3, CENPF, ST3GAL2, BMP2K, CDC25C, KDM4B, SLC39A3, EIF4G1,
RTF1, ARL15, NUP214, EXT1, SCN9A, TRIM27, SBNO1, PPM1E, RPLP1, PRKCSH, RPS8, SOX6, DCP2, NSRP1, BRD4, SSB, RPS6, RNGTT, DDX54, ATP7A, RAB3GAP2, GLYR1, ZRANB3, FBXO17, PRMT7,
RPSA, RPL30, CCDC88A, MTCH2, KDM3B, RAB1A, JARID2, NUDT3, STAT5A, MAN1A1, ANP32A, WDFY2, FNBP4, PDPR, RB1CC1, SLC9A7, CDK6, TPGS2, GOSR1, SSRP1, WDR45, BBX, ADGRB3, TRUB2, GSTP1,
KIF14, CDK17, NSD1, USP42, EIF2B3, NFAT5, FBXL13, PNPT1, PABPC1, ZMIZ1, DHX29, MLLT10, FHIT, CELF2, TPR, AP3B1, PKN2, CLIP1, MKNK2, PRKAR2A, RFWD3, CREB3L2, ELOF1, GLG1, THOC1,
HACD3, EIF2AK4, NSMCE2, CNST, CLASP1, USP47, BPTF, CALN1, TRNAU1AP, VTI1A, UQCRH, PACS1, PRKAR2B, SSBP3, CSTF3, ETV6, DFFA, CYP20A1, SEPTIN9, MACC1, AP3D1, SECISBP2L, TRPM7, HSP90B1, ENOX2,
CEP85, ANKFY1, COMMD10, SIL1, TAF15, ADTRP, PNISR, ABHD2, ATP5F1C, FDPS, TAGLN2, ANP32B, VTA1, ZBTB38, COP1, PSMC2, RPS3, OS9, GOLGA4, ACSM3, ARF1, TAB2, SGMS1, FLT1, DOCK8,
SRSF11, AARS1, CBFA2T3, UBE2G2, CNTRL, RPLP0, PRRC2C, ZFR, CHD8, IGF2R, RSL1D1, SNX14, HDAC8, SMARCC1, METTL8, LIN28B, KPNB1, KIF4A, RPS2, ZFYVE9, HSPD1, NRDC, TOP2B, COMMD1, SYNJ2,
SEPTIN11, UBR4, SFPQ, CLTA, PHKB, DNAJC2, MAN1A2, ERP44, ATP5MC3, PA2G4, STIL, MUSK, PSMA3, SLC35D4, FASTKD1, TUT4, GFOD1, SCAPER, CPSF2, PTTG1IP, ENOSF1, ASPM, HSP90AA1, SORCS1, PHLPP1,
CRADD, PRKDC, ZNF292, SRSF3, REV3L, PDE3B, BCAS3, NNT, PHF20, PIP4K2B, LRBA, SRSF7, IGF2BP1, SMC1A, HAX1, PTH2R, PPP2CB, HSPA9, YWHAZ, BLTP2, UBAP2L, SRSF4, EIF3H, RAD51C, SRSF10,
VEZT, PRDX5, ASPH, B4GALT5, BCCIP, TXNIP, ARHGAP6, HS2ST1, ASCC3, PARN, PTP4A2, PTPN4, SINHCAF, MACF1, TFRC, DHDDS, TPI1, SCLT1, IQGAP1, RANBP1, TOP6BL, MDN1

Set: K562 MC1568 100NM 24H
